Organism: Homo sapiens
Source: KnockTF
Method: differential expression after knockdown or knockout of a transcription factor or cofactor; direction is not given

Most changed genes, in the source's order (500):
ZNF385D, DTNA, TMEM63C, CHIT1, ABCC13, EMBP1, PLEKHA6, ITGA11, DOCK5, DGKI, PAPPA2, CXADR, SLC25A27, HOXA3, NPAS2, ITGB8, NECTIN4, GRIA2, F2RL1, APP, TRIM72, ITGA6, ATAD3C, HSD17B14, DRD4,
PLS3, MSR1, NEDD9, LSP1, SH2D5, LIF, REPS2, POPDC2, RTL9, LMCD1, TNFRSF25, GNGT1, COLQ, ADAMTS17, OR2A20P, SULF2, RUNDC3A, HTR2B, TNC, GCNT1, AMN, ZFP28, NXNL2, SLC5A12, HR,
GRIP2, PCDHGB4, PKD1L2, PLEKHB1, CPA5, SLAIN1, ADCY4, TMEM106A, TPRXL, LDB3, SORL1, CORIN, TMPRSS15, LOC100132215, IL1R2, PRTG, PLEKHA7, FMN1, STAB2, MAGEA10, SLC4A8, NKD2, RAG2, DUOX2, KIRREL3,
FSCN2, GLS2, CDH15, LGALS13, KRT222, ADAMTS16, SLC36A2, SPEF2, LRRC36, GDPD2, PDE9A, PRSS30P, MTUS2, PRAM1, PCSK5, NHSL1, UGT2B7, SPATA21, LDB2, FBXO16, SERPINE3, ARC, FST, KCNMB4, GATA3,
TIMP2, LAMB4, MSMB, SPP1, NMNAT2, MOBP, SELENOV, PDZD4, FPGT-TNNI3K, PDZD7, RPL13AP20, SOHLH1, EPO, CIITA, NECTIN1, ROPN1L, CFAP73, TRIM15, PMEPA1, FAM194C, DAAM2, HTRA1, RPS6KA2, ADAM11, WASF3,
GLRA3, KLHL35, LRGUK, SSPOP, KRT17, FRMD6, RPL21P28, NMB, BFSP1, DNAH7, THBS4, HAL, NR1I2, STRA6, PURG, APOC2, MASP1, SERPINE2, RNASE4, DOCK10, MYT1, PSG1, RAMP1, SLC30A2, SCN4B,
ANKRD35, PTPRE, ACOXL, ADAP1, CXorf58, GUCY1B2, DOC2A, DRGX, LINC02908, OLFM3, CDK5R2, ESRP1, MEIOC, APOC4, FUT3, SERPINA1, CCNP, KLHDC1, FREM1, DDX43, FBXL22, RASGRF1, IL1B, TDO2, ZNF516,
ABCC6P1, MTUS1, SLC38A3, SMYD1, CHAD, ANKRD53, SH3RF1, BEAN1, MMP10, TM4SF1, SYCE1, KCND2, COL4A6, CLEC4M, GSDMA, SCARA5, ALOXE3, C17orf107, PERP, B4GALT6, LGR6, IGFL4, UBASH3A, KCNJ15, CHI3L2,
CAMK2N2, MYOT, CIMAP1B, CYP4F3, ADAMTS10, CSF2, PLB1, FREY1, BMP4, DUSP2, PRUNE2, C1orf21, DPYD, CPA4, APCDD1L, FRMD3, AQP6, ASB2, RRN3P2, MYOZ3, LOC440173, CDH26, ABCA6, RAPH1, C10orf105,
TBC1D3B, RCBTB2, PRSS45P, CASQ1, OCA2, PADI4, GPR132, OR7C1, NKG7, CHN1, ENPP2, RPA4, DKFZp434J0226, TEDDM1, RRAGD, SLC6A4, GPR84, FXYD1, MMP11, TFDP3, SIRPB2, ASPDH, DNAH12, SPMAP2, LOXL1,
MAN1C1, SH2D4B, H2AC16, HGD, TACC2, VLDLR, NIBAN3, LIMS2, NRN1, WDR64, SIM2, ALS2CL, SPEM2, F3, CARMIL3, USHBP1, IL13RA2, ASB5, SAMD11, FRMD4B, BRSK2, LOC653712, H2AC21, ZBTB20, ATP2B3,
COL10A1, DNAI2, GPC6, SLIT3, LOC645434, SUSD2, KLHL33, ARHGEF17, SIPA1L2, WDFY4, ST14, STEAP2, MYRIP, CNTNAP2, NFAM1, LOC100131347, MGAT4A, NKAIN1, RNF125, CSGALNACT1, PALM2AKAP2, KNDC1, TEKT5, PDGFRB, SLC4A4,
SP140, IL2RA, PRICKLE1, SPAG8, TREM1, SH3RF2, ZNF540, PRSS22, TSNAXIP1, RBFOX1, CDHR4, FOXD4L5, LILRB4, CHN2, EPHA2, HEG1, HAS1, EMX1, BMP6, LFNG, BIK, VCAN, AVPR2, MEF2B, PDE6C,
PLCXD2, CYP1A1, SLC9A3, LRRN4CL, STYK1, EPS8, LRRK1, TMEM132A, CKAP4, FBXO32, FRMD1, RPP38-DT, KLHL25, GRIK5, SLC16A6, RDH12, GPD1, KCNV2, UGT1A6, ABLIM1, GJC3, TTC23L, IL17RD, GPBAR1, CD200R1L,
PCDHGA9, SEMA3G, MSH4, CASP14, GHR, IGF2, CLCN1, MYBPC2, ACOT11, CRIP2, ADAM32, ARHGEF5, SOX4, ITGA2, CCDC110, ROBO1, RFPL4A, FGF21, SNORA18, HDAC9, POU4F3, CNGA1, TNF, AGBL3, FIMP1,
FGR, HAVCR1, AK5, JAML, IGFALS, PDZD9, PCDHGB5, OR8G1, TMEM232, PPP1R3A, ITLN1, CCL22, RIN3, LRRC43, MOV10L1, NKPD1, H3-5, TLR7, SCN8A, GRM8, KLF7, CYP11A1, RPL13AP6, ITGA2B, PRR25,
RGPD8, DDAH1, TCF24, ANKAR, CACNA1H, CDH12, PABPN1L, CRB3, ADAMTSL1, ZSCAN5B, ADCY9, TAS1R1, ZG16B, SERPINB8, PLA2G4A, CGB2, CRISPLD1, MYOF, TFCP2L1, ALPL, NPM2, CEACAM1, HLA-DMA, DMKN, LILRB3,
RORA, FAM131C, LRRC24, CCL3L3, CLDN3, LHX1, MAGEA11, LYPD5, TNFRSF10C, NID2, ABCC9, SYTL2, IL17B, GREB1, TRIM6-TRIM34, DSC3, TNFRSF6B, TRIM73, HLA-DOB, IL5RA, NAV2, CLEC18A, C19orf38, XAGE5, SLC4A11,
MCHR1, RAB40A, NLRP4, NAALADL1, DRC2, SMOC2, PRDM1, TG, HES2, SLC5A1, PTPRZ1, HAVCR2, BMP3, GRHL3, PKD1L1, CD200R1, SYNPO2L, SNTB1, OR4F21, SERINC4, MYH6, DLGAP2, KLRK1, PRPS1L1, DNM1P35,
PCP4L1, RPH3A, DLGAP3, SPDEF, IFIT1, ROS1, MUC5B, TEX14, LRAT, GRM4, NCAN, VRTN, FNDC7, ADAMTS12, PHETA2, SPINK13, LOC574538, CDKL5, PCDH12, BAAT, LRRTM2, EPHA1, JAM2, ANKDD1A, SLC22A13

Perturbed factor: CHD1 (DataSet_02_187)
